Organism: Homo sapiens
Source: Enrichr library RummaGEO DrugPerturbations 2025 (part 2 of 2)
Set type: genes differentially expressed after treatment with a drug or compound
Resource: https://rummageo.com/

Up-regulated or higher, continued:
ZNF93, ZNFX1, ZRANB1, ZSCAN2, ZSCAN29, ZSCAN32, ZSWIM4, ZYG11B, ZZEF1, ZZZ3

Down-regulated or lower (1714):
WDR70, SMIM30, SDHD, RUSF1, PRNP, RALGPS1, RGCC, RPA3, LEF1, MDH1, DPYD, EVL, HES6, AK1, ZNF347, RWDD4, SMYD3, SWI5, ABCG1, IMPA2, FTSJ3, CHTF18, DDX11, CPAP, ATP5PB,
RNF144A, BZW2, RTEL1, NXT1, PARD3, TOP1MT, ATP2A3, PPP2R3C, BLVRB, C10orf143, E2F8, CENPK, FUZ, IFT80, TXNRD3, ROBO3, CCDC88A, NECAB3, DNM2, L2HGDH, CHAF1B, EIF3I, PHF10, NFATC4, DOCK5,
STYXL1, CD1E, BLM, ACTR1B, GPHN, CDCA7L, EIF2B3, CHML, UPF2, HES4, CHI3L2, UQCC2, NLGN2, MACROH2A1, NAT14, WASHC3, FAM161A, MRPS26, OXCT1, HERC5, TCFL5, AARD, NBEAL2, SLC25A45, AK2,
NUP155, DDX1, SLC20A1, MYH10, DERL3, CTC1, LOC102724560, CNTLN, MYH3, NDUFV1, DHTKD1, NDUFAF3, SLC25A2, CD96, PLCXD1, MUSK, TIMMDC1, RAP1GDS1, GPANK1, DIS3L, PRMT7, CDCA3, IRAK1, ORC6, SUSD4,
DDX17, TUBGCP5, EML5, DENND2D, ITM2A, SEH1L, UXT, SLC4A4, CDK10, SMC1A, FEN1, PTPRU, SSBP2, RUVBL2, BAIAP2, ZNF117, DHRS4L2, ATP5MF, PMAIP1, DSCC1, MCM7, DCAF6, LRRC40, TRA2B, RBL1,
PDS5B, CHCHD4, SPNS3, SLBP, ATP8B3, HNRNPF, PRPF38B, NAA38, FANCD2, CD320, NUDT1, ADH5, HNRNPM, BEST1, DHRS4, TMEM44, CUL1, CDKAL1, RBFA, SLC25A13, PAAF1, HEATR3, MYO19, PSMC5, MICU2,
NUP43, MANF, EIPR1, MAD2L1, PRMT6, TXNDC5, POGLUT1, TCP1, CYBC1, DNAJC21, UQCRC1, ARHGAP33, OGT, DTYMK, ETFA, MAP7D3, CTPS1, SUMO2, ZDHHC6, PHKA2, LCK, ZGRF1, RANBP1, MTAP, NDUFA10,
WDR54, HNRNPAB, PDZD2, MTHFD1, SLCO4A1, UBC, YBX2, SHLD2, ZNF692, PCBP3, IARS1, MEA1, CPSF3, TFDP1, DNAJC10, UTY, SMC6, ZNF514, DHFR2, S100A11, NCAPH2, GTF3A, THOC1, RB1, IDE,
STX16, FKBP4, CHURC1, DDX56, RWDD2B, HPS4, TREX1, NDUFAF2, AHCYL1, XYLB, TPGS2, GGCT, DDX42, GSDMD, ECI2, TERT, H1-10, RMI2, ACAD9, MRPL39, REPS1, MYO7B, GMNN, DNMT1, TMEM168,
DGAT1, EIF3K, NDUFA11, FSD1, EIF3L, QRSL1, NTPCR, TMEM143, GPKOW, NDOR1, KIF11, CNBP, ASS1, NUP54, HACE1, UNC119B, PMS1, MTFP1, RFC4, HOOK3, MRI1, MIB1, RUVBL1, DARS1, TMEM106C,
PPWD1, TUBG1, BCL11B, TNFRSF13C, ANKRD36, CNDP2, CAMKK2, ERGIC1, ADSS2, CEP290, MECR, BIVM, TUBGCP2, ZNF232, WT1, DIAPH2, PRDX4, PI4K2B, CHCHD3, CENPU, MELTF, ATXN2L, GON7, HNRNPDL, PFKL,
PXMP2, KDELR2, ATAD5, ENDOG, AIMP2, BID, PCCB, ABCA2, SMARCC2, STARD9, TBCA, SCFD1, GRHPR, SPTAN1, C5, LAS1L, RMI1, HLA-B, UROS, STRADA, CMC4, STRIP2, HIKESHI, BOLA2-SMG1P6, SLC16A7,
EPHB4, FANCL, ACAA2, APRT, CYB5B, AKR1B1, TOX4, VCP, CDK4, FARSB, TMEM126B, DONSON, HAUS7, ZMAT1, STAU2, DAND5, TPCN1, DDX46, YWHAQ, CLSPN, UCHL5, SCRN1, SLF2, PDCD5, CD3D,
GPN1, CCNH, ALDH18A1, PAQR4, SMC5, PDS5A, EXOC4, TRIM14, FNTA, RASGRP2, MRPL57, ZMYND19, KIF24, NUP88, SLTM, UQCRQ, MTREX, CWF19L2, SPC24, SPA17, CENPS-CORT, TSPAN2, SLC4A7, DPY19L2, IFRD1,
ADCY8, PGGHG, VARS1, GATD3, SHMT1, RHPN1, PPIP5K2, IMPDH2, GJD3, NAAA, SRSF2, WDHD1, AARS1, POLD2, IPO11, IKBKB, RMDN1, RBCK1, GINS3, UBR4, ARMC6, PDIA6, ETFB, KAT2A, SLC8A1,
SPG11, PWP1, FAM120A, ATP5F1B, ERV3-1, AFG3L2, CISD1, MPND, VPS13A, MRPS25, HNRNPU, XPO5, IDH3A, RAB28, KARS1, CCDC167, IMPDH1, EEF1E1, SH3GLB2, LRR1, RASA4, FAM149B1, STX10, RAPGEF5, TRA2A,
EME1, PPP2R3B, TFDP2, MPC2, BRI3BP, PLGRKT, IDH2, CCNE1, TEX30, GATB, HYI, MED27, RNASEH2B, PSME2, HEMK1, XRCC5, ATRX, PHIP, TBC1D5, DNTT, PSMD13, DPY19L3, HAUS5, UTP4, FXYD2,
MLLT11, JPH1, SLC25A11, MROH8, GPR155, FARSA, CHEK2, TMEM167A, ACADM, ATP11C, CHRNA3, MAPK12, TSEN2, EXOSC10, DCLK3, ANAPC1, IL7R, UGGT1, PLSCR1, DNPH1, HMBS, PARVG, NOLC1, TRABD, PTCD3,
CYP51A1, GALNT2, TLCD3B, THEMIS, TEDC1, ARPC1B, NT5DC2, JMJD7-PLA2G4B, SH3GL3, SNX5, EXOC5, GSE1, PRKRA, STUB1, GLIPR2, PARK7, LRPAP1, IDH3G, IKZF3, MCM4, CHCHD2, VPS29, CD2, MPC1, VTA1,
CHEK1, PRXL2A, BTG3, PNKD, PUSL1, HNRNPD, RNF125, NOTCH1, BOLA2B, KIF20B, AMDHD2, CIB1, H2AZ2, XRCC3, CCNI, ALMS1, CNOT10, MGMT, SKIC8, NOTCH3, CDC6, SRSF7, FERRY3, EID1, PRIM1,
TTLL3, U2SURP, CHORDC1, TSEN15, ADGRB2, THOC6, PHPT1, HS2ST1, RALGPS2, SLFN5, TAF9B, GCAT, RNF216, PFKP, ST8SIA4, GIGYF1, ARPC2, MAP2K2, ABHD3, PHF7, ATP5F1C, DHX36, AKT2, ARL10, DYNLL1,
FAT1, SLAIN1, ITGA4, NCAPH, MRPL47, MRPL52, NUP58, DOCK3, PRDX3, LENG8, KIFC2, SNX6, HIRIP3, ERAP2, GLP1R, HDHD2, ZNF22, SOD1, MRPS30, INTS1, NCAPG, AKT1, SIRT5, HBS1L, PCED1A,
PFN2, SPPL2B, RNF114, DDHD2, LYRM7, TENT5C, TIMCC, IFT25, CISD3, IFRD2, GOLGA8A, ORAI2, PLXNA3, NPIPB13, ENO2, MBOAT2, PSMC3IP, CCDC93, EBNA1BP2, EIF3B, SYNGR1, BMAL2, SRBD1, COQ5, STMN1,
CNRIP1, UFSP2, NQO2, SAPCD1, PSMB9, SRPK1, ATAD3A, NT5M, GSTZ1, AGA, DHRS12, FABP5, XTBD1, FAM114A2, UBXN11, WDR6, HEXD, TRMT61B, STMN3, E2F1, CYP4V2, TIA1, SMCHD1, TMEM35B, CENPM,
LARS1, AATF, ATP5PD, SUMF2, PRPS1L1, MTCH1, NSD2, C2orf92, DNPEP, ARSG, DECR1, ATP11A, RFX8, IDUA, GTF2I, FDPS, EPHX2, PIGF, GRID1, SMG5, SLC2A4RG, HLTF, ALKBH8, PACS2, AP1G2,
EMB, ANKRD26, ACAP1, SLC43A3, RRM2, TUBA1B, MTDH, RTCA, MRPL24, POC1A, NUP133, PSME3IP1, LRBA, ACAP3, AHCTF1, PIH1D1, SARM1, SFXN1, PRMT3, COG2, NR2C1, ZCWPW1, KIAA1671, CARD16, SEPTIN3,
ARHGEF6, NMRAL1, PTPRM, RRM1, UTP18, VWCE, MACROD1, NME1, TTC19, MOV10, IL32, ZMIZ2, HDDC2, DNM1, PWWP3A, EEF2KMT, RHOT1, LDHB, ABCB7, ACSF3, FAAP100, MLLT6, FAF1, STK39, CENPH,
ZNF83, FBF1, HDAC4, CHID1, MZB1, MMAB, MCM10, PICALM, EPHB6, WDR59, TLE5, ATP5IF1, CDC45, SNTA1, UTP6, MTURN, COMMD3, EIF2B5, SLC25A28, CKLF, JAML, UBA6, TRAPPC6A, PPP1R3E, ARL6IP6,
SGSM2, LSM7, SLC14A1, PCNA, ATRAID, CORO1A, KRTAP11-1, GTF2H3, FKBP5, ERBIN, CDC7, USP24, CDCA7, PCCA, POLR3K, GATD1, MACIR, NAXE, ABHD12, NELFE, AKR1A1, BTAF1, MPLKIP, ATG3, ANP32E,
USP25, ZNF862, EML6, ALG5, DMAC2L, SLC29A1, NIPSNAP3A, ZBTB14, PRMT1, FAH, BAG5, ITPRIPL1, TIRAP, PRKAA1, STT3B, SPC25, SLIT3, OGFOD3, PVRIG, CAMK1D, DCXR, DNAJC13, ATP13A3, TXNDC16, DZIP3,
NEK9, PSIP1, TMEM141, PRR13, WNT3, PRKAR1B, ACOT7, TRAT1, ATXN10, CDC40, HTRA2, CEP152, ARHGEF7, MSH6, PRDX2, PRPF31, GLUL, ARHGEF1, MSH2, YBEY, HPDL, CHAF1A, MTA1, KIF15, CCT7,
TTC3, TPR, CCP110, S100A9, KCNC4, B4GALT2, KNTC1, MRE11, ATAD2, MCM5, GEMIN2, EXO1, TUBGCP6, NAE1, NGLY1, NUP93, PITRM1, GALK1, PPIE, EXOSC5, GTF2A1, SKAP1, RAD51C, CPSF2, HNRNPH1,
PRRT4, PIEZO1, DNAJC17, SRMS, ASAP2, HSF1, PSMA4, SEPTIN6, GINS4, RAB15, ANKRD36B, ATP5MC1, SLC25A19, PLK4, ARV1, TMCO6, LDLR, PNKP, SIGMAR1, THOP1, LRRC37A2, DTL, CTBP1, UNG, MLH1,
TTF2, GANAB, CD1B, RFWD3, RPS6KA3, ESCO2, TMEM259, NUCB2, COX5A, MIMS2, KLHDC4, HSPA4L, TRIM37, HMGCL, COX5B, BCCIP, NDUFB5, SCMH1, NSMCE1, RRAGD, SLC5A6, ING5, OMA1, SLC37A4, KLHDC2,
RAD54L, PINX1, DBNL, SYNCRIP, TOPBP1, CYB5R4, ZNF276, SNX17, MAP4K1, GLB1L2, TAGLN2, EMID1, COMTD1, WDR36, ALDH3A2, MARCKSL1, MMS19, GCSH, USP39, ATF5, ABCA7, CCND3, TELO2, NBPF8, SEPTIN1,
GUSB, SEPTIN8, HTATIP2, TAFAZZIN, DHX35, DTX3L, ZNF367, USP40, DMXL2, LYRM1, NBAS, CCT2, STK26, TOMM40, RSAD2, DNAH1, BAHCC1, IGF2BP3, CORO6, ADSS1, ITPR3, FANCI, PARP2, ARL4C, LMAN1,
CCDC14, RSU1, AP3S1, FIBP, IGSF9B, SMIM11, UBA2, ATM, CENPT, CENPP, ISOC1, SUV39H2, ZNF423, CCDC112, ITPR2, UMPS, APOL3, DGKH, NUP107, IFI16, ABHD11, GRK3, SLC35E2B, BOP1, FBXO43,
TCF19, P4HA1, ORC5, SLC25A1, ERAP1, FAM81A, EED, UCP2, LRIG1, TIMM23, DYNC1I2, FBXL4, DNA2, OGFOD1, SLX1A, MCM3, COMMD4, H6PD, PPM1N, TNFAIP8, INTS6, TTC7A, TRIP13, INF2, IWS1,
HELLS, IFT74, CDK6, AGRN, IKZF2, VRK1, SCFD2, HNRNPH3, NCAPG2, GLO1, PDCD6, PM20D2, ADAMTS17, N4BP2L1, PSMG4, COLGALT1, GPRASP1, PRDX5, BAG2, SYNGAP1, OBSCN, NIT2, ZWILCH, MCM6, ALDH5A1,
EZH2, SMC4, SMYD2, ACTMAP, GINS1, RBBP8, MRPL42, BLTP2, WDR90, CCT4, ANAPC7, MASTL, TCEA2, FARS2, LRRCC1, XRCC2, EIF3M, MATCAP1, APBB1IP, GART, CCT6A, NNT, HDAC2, SORD, H3-3B,
NOP58, LRRC20, HP1BP3, BCL2L2, ESD, SNRNP25, PNN, DDX50, ADA, CHD1L, SIVA1, SOD2, WWOX, MNT, ADSL, SLC19A1, PCGF6, NIPSNAP2, YJEFN3, AKR7A2, ACAD11, BRIP1, TBCD, LZTFL1, CEP41,
ATG16L2, SUCLG2, EXOC7, MRTO4, CYB5R5, AFF2, SPIDR, SKA2, MAN1B1, NME4, ABR, PPY, ERCC1, BEX3, ZC3H7A, MMP1, PSMD2, ABHD10, DGLUCY, JPT2, RFT1, PSMA3, MXD3, MTG1, CREB1,
ANKRD36C, THNSL1, RNASEH2C, NANS, PRKCB, AGPS, COASY, TASOR, ANAPC4, PCDHB11, SEC31B, FYRD1, BLVRA, AGPAT5, TMEM120A, CHD3, ATP5F1A, INO80E, AGTPBP1, SLC16A10, SEC62, HAUS1, TRMT2A, NLRP4, RBBP7,
DYNC2I2, PTPMT1, WDR27, PALS2, RGPD1, DFFA, CD151, FBLN5, TCF7L1, SLFN11, EXOSC8, TIMM8B, RAD51B, GAMT, ATP23, POLR1B, RNF181, RPL39L, RABGAP1L, UVSSA, ATIC, SLC5A3, MRPS18B, TRAF3IP3, CDK5RAP2,
C17orf75, RCCD1, CENPX, PTCD2, PSMB10, MLST8, MYO9B, POLA2, VPS45, C22orf39, SMARCE1, RCSD1, POLE4, RABL6, GTF3C5, REPIN1, TRAP1, ZNF655, FAN1, SLCO1B1, RHOH, DARS2, MIS12, TPP2, RECQL4,
FKBP3, ACTR3B, PARN, CUEDC2, ARK2C, IQCB1, PTCRA, YEATS4, MRPS6, YWHAE, OSBPL3, TSHR, HSD17B8, TTL, GTPBP1, FAHD1, KLHL22, ANKRD10, C2orf68, RFC2, GPR174, IFT27, C2CD5, OXLD1, EXOSC1,
FAM216A, ITGB1BP1, TMEM237, TMSB4X, CIRBP, DNAJA1, TUBA1A, SECISBP2, ARPP21, ZDHHC16, RFC5, METTL26, CEP43, NCAPD3, KRCC1, UBE2Q2, PRPS2, NUBPL, BUD23, FTSJ1, E2F2, EIF5AL1, WDR41, PSME1, COPG2,
CD47, SEC23B, DBT, ECHS1, MESD, SH3KBP1, NPM1, FIRRM, NHLRC3, SOAT2, PALD1, PKD1, QTRT1, ZBTB25, NIN, CMC2, PRIM2, LMF2, MICAL1, GNPDA1, SIL1, ZNF280D, STK25, MRPS5, ATG4C,
LOC102724023, ASCC3, CCDC144A, CHST11, OARD1, ENOSF1, ARGLU1, MYO1G, NAGA, UQCRC2, PHKB, MAMDC4, TALDO1, CDK2, PPIA, SRR, PSMD1, SLC25A10, MRPS34, CCT5, EIF6, NUDT8, PRKDC, ZMYND11, YTHDC2,
TIMELESS, TCF7, TMEM116, IL2RG, CDC25A, PPP1R12C, TUBA4A, TONSL, SARNP, NDUFA13, POLE, MSH5, RAG1, ITGAE, NOP56, UBLCP1, NLN, MYCBP2, KCNAB3, KTN1, VPS13B, EXOSC9, HIGD1A, SFXN4, IFI35,
MUTYH, RFTN1, ABCC4, KATNAL2, CXCR4, ANO9, ZNF41, TMEM38B, PHKA1, TCEANC2, NDUFS7, SRSF1, PRP4K, PCYOX1L, LSM4, ZNF512B, STS, MAN2C1, CLMN, LAIR1, MAT2A, SREBF2, METTL3, NUDC, SAC3D1,
ARHGAP4, GMDS, AUP1, NEIL3, MRPS16, POLE2, CSTF2, OSGEP, PSMA7, C21orf58, TRIM13, PABPN1, POLR2G, AS3MT, TNFRSF14, PDHA1, CEP78, TMTC4, PMM1, BPHL, PLXND1, ERI1, CREBZF, PIGN, USP48,
MTCH2, PSMB8, MSRB2, DDX39B, GSTP1, XRCC1, BRCC3, NAB1, DRAP1, TMEM147, PCM1, PTPRC, GNPAT, SPAG1, NDUFAF8, TSLIG1, SNRNP40, HSP90AA1, RBM5, SLC25A37, PIGZ, SMARCAD1, RAD23A, GFUS, ZNF711,
CCAR1, NANP, BEND3, ACTR3, SUZ12, DYNLT2B, LRP8, UGP2, FGGY, PSMG1, DIAPH3, SLC25A29, DSCAML1, POLD3, NPIPB5, CCDC15, GSTCD, MYL6, WDR18, ASMTL, ATG10, IFT88, CCDC71, MRPL19, IGLL1,
TTLL12, CALM1, BRD7, SPIN4, PIDD1, GSTA4, EDEM3, RUFY1, TK1, APOO, GINS2, WWC3, ARL6IP4, PNPT1, PDHB, SOAT1, FOCAD, TUBB, MCCC1, CD1C, MYBL2, SEPTIN11, COA3, TK2, DGKA,
USP1, ENSA, ERCC2, MIA3, CYFIP2, ACADVL, INTS6L, CDKN3, CD38, PRPSAP2, DPH6, THAP5, CHPF2, COPE, RASA4B, H2AC20, RFC3, MAPDA, PSTPIP2, TDP1, DNASE1L1, BABAM2, GOT2, SUDS3, TRIM66,
NOP9, UBA3, TUBB4B, OGG1, SKIC3, POLR1A, ADGRL1, FADS2, NDC1, PIGQ, MAPKAPK3, DNAJC5, LYST, SUGP2, PUS7, RCC1, HNRNPC, RAB37, CTNNAL1, UCHL3, GVQW3, CREB3L4, NAA10, ZNF664, CSE1L,
CCNE2, THADA, MRPL12, EXOC6, ATP5PO, GALNT15, BECN1, KIAA0930, GEMIN6, SNX4, TMEM14C, DMAC1, PKMYT1, BOLA1, GMFG, ZDHHC23, ZNF260, NFATC2IP, APTX, PTP4A2, GSTO1, NASP, TMSB10, DUT, GPATCH4,
NREP, H2BC9, LRPPRC, ITGB3BP, PRKD3, ENO1, CEP128, ORC3, ARAP2, CENPV, CYCS, IMMP2L, NDUFA5, POLD1, RAG2, FAM111A, SUPT3H, HSPA9, NPR2, ZAP70, DTD1, MND1, COXFA4, PTPN3, UBE2T,
CLNS1A, MICAL2, PAQR8, MED12, HADH, HMGN1, EEFSEC, INTS3, PTER, MCCC2, KPNB1, ENO3, PSMC3, NDUFS1, FIGNL1, MBNL3, PROCA1, TFRC, CLASP2, ZWINT, EIF3H, RHOQ, XRN2, DOCK11, GNAS,
PAICS, ABCE1, POLA1, ALYREF, DSN1, AAAS, NELFCD, USP37, GRAP2, RAD51, QARS1, TRPC4AP, GOLGA8B, LAP3, NMT2, RPE, JUN, LRRC45, AQP3, NISCH, RHNO1, RNASEH2A, IQGAP2, PAFAH1B3, TOP6BL,
NDUFV3, GGA2, DYM, FN3KRP, GMPR2, HENMT1, RAPGEFL1, MCM8, PLCH1, NPHP4, TIMM50, RRP7A, SCCPDH, WDR77, TMC8, H2AZ1, LDHD, STK17A, GABBR1, CMSS1, NUP210, LMBRD2, NUP85, SERBP1, HMGB1,
RUBCNL, CALR, TCF12, TOP3A, KBTBD11, PABPC1L, NDUFAB1, TSPOAP1, ARHGEF10, CPNE7, GPR180, TIMM17A, TRAPPC13, IFT38, ELMOD2, SUCLG1, HINT2, MRPL1, FYB1, NDUFB1, NTNG2, AIF1, HNRNPK, SRP9, WRN,
IRAG2, ZNF681, C12orf75, GLRX3, TASP1, FBXO5, WDR4, SH2D1A, UFL1, POU3F2, ZFP62, TLR5, TARBP1, GMPS, FGR, GK, GSTK1, NOL7, SRP72, SAAL1, FAM111B, CTDSP1, SSX2IP, ABCD3, CR2,
DCTPP1, MEMO1, NPTX1, SHQ1, GCFC2, TYMS, UBR7, NDUFAF6, TAF15, MRPL17, VIPR2, EXOSC2, DKC1, LDHA, DOCK2, APEH, KLHL23, PA2G4, CAPN15, HNRNPLL, TEDC2, SNRPN, WDR76, JMJD4, VPS36,
NVL, GGT7, PSMA5, GPX7, RAB9B, MYC, PKP4, UHRF1, BAZ1B, XPA, ENOX2, CNTRL, LPXN, SLC25A3, DBN1, ASF1B, GEMIN4, GALNT12, SAMD10, PMEPA1, CPSF1, RAB11FIP3, DPP7, FBXO4, PSMA6,
DDX60, EHBP1L1, SFI1, LTB, SP4, MIPEP, TP53BP1, CRYBG1, MTMR1, CD300A, TIPIN, S100PBP, DLST, PLCG1, UBA1, DHFR, MCMBP, DENR, E2F7, PHC1, RBX1, SPAG5, CAMK4, RAD23B, GPAA1,
CCDC18, TIAM1, KATNB1, ACAD8, OIP5, SELL, CDK5RAP3, TPI1, ACOD1, COPS6, PMF1-BGLAP, NAT8, ENTPD6, RAD51AP1, LMBR1, HAT1, H2AX, MSI2, FAHD2A, COPS3, RGPD2, DDX5, SDHB, HMMR, RBM12,
PSMB7, NDUFA6, TOPORS, SCNN1D, PCID2, PIGX, UBE2J1, TTC13, PGP, CCDC136, ARFGAP3, MTA3, LRRC23, MRPS11

Gene set: GSE171175,GSE171181 1 V 2 E7107 HUMAN
Study: GSE171175, GSE171181
